Gene list: AD-91-FB70_10uM
Species: Homo sapiens
Database: Harmonizome dataset NIBR DRUG-seq U2OS MoA Box Gene Expression Profiles
Description: Dose=10uM, LPA2 antagonist 1, Lysophosphatidate-2 receptor antagonist targeting LPAR2 (Novartis, 24882686)
Link: https://pubchem.ncbi.nlm.nih.gov/compound/24882686
Set type: drug perturbation
Association: gene-drug perturbation associations by differential expression of gene following drug perturbation
Measurement: gene expression by RNA-seq

Increased expression (6):
EIF4EBP1, GNAS, DDIT4, NOP53, APRT, TMSB10
